# CFLAR

Organism: Homo sapiens
Source: Harmonizome dataset LINCS L1000 CMAP CRISPR Knockout Consensus Signatures
Set type: gene perturbation
Association: gene-gene associations by differential expression of gene A following perturbation of gene B
Measurement: gene expression by L1000 assay

CASP8 and FADD-like apoptosis regulator. The protein encoded by this gene is a regulator of apoptosis and is structurally similar to caspase-8. However, the encoded protein lacks caspase activity and appears to be itself cleaved into two peptides by caspase-8. Several transcript variants encoding different isoforms have been found for this gene, and partial evidence for several more variants exists. [provided by RefSeq, Feb 2011] (NCBI Entrez Gene Database, 8837)

Increased expression (249):
SERPINB2, KRT14, JCHAIN, HTRA1, G0S2, ADIRF, GNG11, SNAI2, TPSAB1, SOX9, THBS1, VTCN1, TOB1, TACSTD2, NOTCH2, TFPI2, KRT5, PEG10, NIBAN1, WT1, TXLNA, STK26, SFRP4, ANPEP, PDGFC,
TM4SF1, PTK2B, CTSK, RAB21, NPC1, FST, BICC1, SUPV3L1, KRT17, CSTA, MYBL1, COMP, STK10, SRGN, PRKCI, SIK1, MEIS2, EVI2A, SMURF2, KLK11, CPA3, MMP1, ARHGEF2, LCP1, ODC1,
ICAM2, JAG1, LRRC15, LCN2, BASP1, LYPD1, RRS1, SERPINE2, RIN2, NOTCH2NLA, GEM, HDAC9, CRISP3, CTBP2, KRT15, PKP1, LHFPL6, MICB, IFI16, GADD45A, GALNT3, ARHGEF7, IFI6, TGFA, COL16A1,
APOBEC3G, GAS1, KLK5, WWC1, TPP2, CHAC1, TIMM22, CYP4B1, HOXC10, PLXNC1, LGALS1, AEBP1, ARHGAP29, CYP1B1, HMGN3, NOTCH1, TEX30, PIK3CD, PLAAT3, SSBP2, OAT, NBL1, JRKL, GAS6, CREB1,
HAUS3, CFB, KCTD12, SUCO, TSPYL5, SQLE, CXCL11, MTMR2, RIT1, STC2, LY96, CHD1, DACH1, VCAM1, VEGFC, TMEM158, PDGFRA, CCN2, MGAM, MSMB, INHBA, FAIM, FABP4, DPP4, BBX,
CSGALNACT2, SGCE, MX1, VAV3, MMP7, PPP1R15A, AMIGO2, MN1, MUC16, FN1, RNF167, CD9, H2BC5, KLF10, ZBED2, KLK10, RALA, KLHL21, CSRP1, CEP57, PDGFA, SCGB2A2, POLG2, RGS1, CAVIN3,
ATP6V1C1, CDC42EP3, TUFT1, CXCL10, IRF7, PRKAR2B, HCRT, IFI27, SLC38A1, PDGFRL, WIPF1, SCN3A, SLC20A1, PTK2, LGALS2, TNFRSF25, EIF5A, SDCBP, EHD4, PHLDA1, CTNS, KRT23, FEZ1, AGO3, DNAJA3,
VNN1, KLK7, SLCO4C1, PRKAR1A, MSLN, IPO13, ARMCX1, SH2B3, HMGCS1, EFNB2, DUSP5, GLRX2, SCPEP1, GALNT1, KRT19, RAP2A, DGKZ, CXCL2, RECK, GREM1, RIPK2, PMAIP1, TMPRSS4, SGK1, HERC6,
KRT7, DPYSL2, RGS2, RAP1B, COL11A1, LRRC17, CCNH, GSAP, VIM, TOB2, ROCK1, MOK, SLC14A1, ADCY7, PIK3CA, SCGB1D2, CSF2RB, ALOX5, IGF1R, CCN5, DUSP7, YTHDF1, HOXD3, SLC25A32, PDE8A,
RUBCN, LYPLA1, RSAD2, RUNX3, ALCAM, S100A6, BAMBI, CHIC2, GABRP, DEFA4, CDH11, FCN1, SLC30A1, PLEKHM1, SYNE1, ADD3, IFI44, CXCL9, STIP1, RBM15, UBE3B, MINK1, TSPAN4, MTMR1

Decreased expression (249):
BMP4, TCTA, SELENOP, STMN2, EEF1A2, CEACAM5, AKR1B10, ALDH1A1, ACOX2, TFF1, CHGB, SLC1A1, ENPP2, HSPB1, KRT20, EDN3, PTCH1, PLA2G2A, HPGD, STX1A, VSNL1, GPC3, ASS1, SERPINB6, BPHL,
SPARCL1, LMO3, RETREG1, GSTA4, OPHN1, GRIA2, H2AZ2, SNAP25, PPFIBP2, MYBPC1, SCD5, ETFB, BSG, SERPINA3, MEN1, MGP, MTUS1, MAP7, LRRN3, CLCA4, MAB21L2, TCIM, CST1, FGF9, TMSB15A,
ABCC3, ANOS1, LIMCH1, PCSK1, ATP6V1D, FCGBP, IMPA2, FGF13, NEBL, SCNN1A, CD14, CTNNA2, SERPINB9, TMEM176B, SPINK5, PLP1, MYO5C, GPA33, ABLIM1, REEP1, CD99, FABP1, GLUL, OLFM1, CYB561,
GATD3, CXADR, SYT1, TUBB2B, DST, APLP1, ABCG2, CNPY3, MMP12, MSX1, PRMT1, PON3, NEFM, MAOA, SLC4A4, GSTT1, NQO2, IGBP1, GPR37, TNNC1, SLC26A3, PSD3, L1CAM, PRPH, ACKR3,
ERC2, HEPH, GLB1L2, CRIP1, EFNA1, UQCRC2, GALNT12, ODAM, CAPNS1, RHOA, ZMAT3, ENO2, GNAI1, TFF3, FABP7, PITX1, INSM1, PEG3, JADE2, GAP43, F12, PROM1, CTSE, B3GNT1, VSIG4,
RELN, SRPX2, TWF2, CD163, DHRS3, PRDX2, NRN1, MGAT4A, GDE1, KCNN4, CA9, FZD5, MAL, DDR2, S100B, RPL36AL, LRP4, CFH, LETMD1, PSAT1, POLR1D, CHKB, POLR2I, SFTPB, NUDT9,
DDT, SNAP91, S100A7, CYP1A2, MRPS18B, DIO2, FKBP5, UGT2B28, COQ8A, IMPDH2, HDDC2, PPIC, RAB25, BMP7, CD164, MRPS33, DLK1, RAMP1, CYP3A5, TCTN2, MOXD1, MEP1A, TLE5, SPRED2, NPM1,
RNF187, UQCR10, SAMM50, FMO5, MTA1, INSR, MUC5B, HOPX, SRSF5, NRCAM, SCAMP1, FOXF1, POSTN, SLC25A6, PDHB, C11orf71, PTPRZ1, ATP10B, SERPINB1, RNF130, MXD3, SH3GL3, PLIN3, EXPH5, MSL1,
TMEM176A, BAG1, PEBP1, EPB41L4B, OXA1L, SEMA3B, HILPDA, ADH1C, RPS6KA1, ELAVL4, MEX3D, COX4I1, MAP2K6, CDCA4, CH25H, ABHD10, CCNG1, SPP1, GRB14, VIPR1, CHMP2A, FAXDC2, NT5DC2, NME4, MIA3,
DCTN4, ATP5F1D, UQCRC1, BAALC, MATN2, CLCA1, PLEKHJ1, CD34, GNA14, NCAM1, CCDC170, NAT2, EDF1, MTARC2, H2AC25, GSN, EIF4EBP1, SULT1A1, SUCLG2, STXBP2, CYP3A4, AMACR, CXCL14, BTNL8

Link: https://ncbi.nlm.nih.gov/gene/8837
